Organism: Homo sapiens
Source: Enrichr library RNAseq Automatic GEO Signatures Human
Set type: genes differentially expressed between conditions of a GEO RNA-seq study

Up-regulated or higher (250):
CAPN11, CXCL8, RIGI, ROBO3, ICAM1, CD83, RIPOR3, SMIM3, NUAK2, AMPD3, SSX4B, IL1A, CRYBG2, PFN2, PAGE5, RRAD, LPXN, SAA2, CXCL3, PAQR3, CSF3, HOXB3, AKR1C1, CHORDC1, IFIH1,
TUBB2B, GPRC5B, EBI3, MAEL, RFK, F3, CEBPB, COL17A1, FTL, HDAC9, TAF13, PREX1, PTX3, SEC11C, SUSD2, ITGB3, MMP1, TKTL1, DIMT1, POLR3G, H2BC12, IER3, HBEGF, SELENOM, TRPV2,
ALDH1A3, PTDSS1, CYP1A1, HSD11B1, SDC4, AKIRIN1, DPH3, FERMT3, TNFAIP3, MAP1LC3B, SH2D5, TNXB, C3, B3GNT7, SRGN, ASB2, CTSS, LCN2, GAGE2E, IL7R, F2RL1, STX3, MLLT11, CCL26, QPCT,
PANX1, CYB5R2, UCHL1, CXCL11, PPP1R15A, KISS1, PHLDB2, ATF3, FSTL1, CASP4, IL1R1, IFI30, TERF2IP, WWC1, ROBO4, VDR, KDM1B, ENG, TUBA3D, FAM120AOS, GCH1, SSX1, XPO6, PSTPIP2, AFAP1L1,
SQSTM1, CTSW, PTPRR, TRIM29, SERPINB2, PALM2AKAP2, NOL6, NEDD4L, RPL22L1, H1-2, FMR1NB, MARCHF4, CYGB, IRAK2, NFKBIZ, POU2F2, LGMN, SLC16A1, SCARF1, ZNF697, NAB1, ABL2, PLAUR, SPHK1, ULBP2,
NFKB2, IFIT1, NXT2, SFR1, NRBF2, ODAPH, CD44, SNN, LRIG1, CSF2, NFKBIB, SERPINB8, BTG3, CD68, RFTN1, ZNFX1, DNAJB9, STYK1, LAMC2, IL1B, SPARC, GPR176, TRAF1, PARP12, G0S2,
ODC1, ZC3H12C, BPGM, SOST, HSPA1A, RRP12, RFLNB, TNFRSF1B, FHL1, STC1, CYP24A1, IL24, TNFSF15, NIFK, CFB, MMD, IFI44, COXFA4L3, TPM2, TRBC2, RNF19B, HIVEP2, LY6K, SERPINE1, ATP2B1,
SYTL3, SERPIND1, HSPA2, COL1A1, GLA, LIMD2, TFPI2, ASS1, PRKCD, SLIT2, EPOP, ADAMTS9, SYS1, FBXO32, DKK3, ATP6V0A4, RBM38, DUSP1, HKDC1, TSPYL2, STOM, CXCL2, IL2RG, EFEMP2, TMEM132A,
SQOR, CDH2, ADM, IL23A, SLC6A8, ECSCR, IL32, ATF5, TRIM55, MTHFD2, TMEM171, ZC3H12A, PLEKHO2, U82695.5, NCF2, CGAS, CLDN1, CXCL1, KCNQ4, MCAM, CLDN11, GAGE2A, NFKBIA, TMEM51, BIRC3,
SLC7A2, MPZL1, GRIN2D, VCX3A, GFPT2, C1QTNF1, CDKN1A, SAA1, USP31, EREG, VCAM1, PNP, SSX4, ICAM2, IL11, CYSTM1, IL6, ZNF542P, HSPB8, TOR1B, TNIP1, TM4SF19, TUBB2A, SUN3, SCG5

Down-regulated or lower (250):
LMNB1, LPCAT2, CAT, TNS2, MINDY1, SLC2A1, PDE7B, TMTC4, PLXNA1, SLC2A3, ZC4H2, GTF2I, RGS12, NRP1, CDK5, PPIP5K1, NINJ2, SIX1, H6PD, ASAP3, LRP5, OSR1, VWA1, CERK, PDK2,
PYROXD2, ID1, CCDC3, CDKN2C, COLGALT2, ADGRG1, EXD3, DMTN, CTIF, MMAB, SELENBP1, AXL, CRTC1, GGCX, CSTPP1, ZNF395, OLFML2A, TBC1D22A, DNAH2, HLA-DPB1, IFT140, PSRC1, ORAI3, PRKCA, GNG7,
ID3, KCTD12, FAT4, PCSK9, SHC3, HADH, ANKH, DGCR5, ITGA3, ENDOD1, EFEMP1, SCNN1A, CUL9, MYO18A, TRAPPC9, ZMIZ1, NGEF, CTSD, TCF25, TKT, TCAF1, TSPOAP1, DNMBP, BMP4, NUCKS1,
ALDH3A2, CTNNBIP1, SKP2, TMT1A, NDRG1, ABCC3, GRIK4, PLEKHA2, SLC6A9, IQGAP3, NEDD9, STX1A, CUX1, AKR1C3, GGT5, MLPH, RPS6KA2, NNT, TP53, EMP1, MAGI1, DPYSL2, LPIN1, CD99L2, PRSS2,
PMEPA1, PFKFB4, SUMF1, LIG1, FADS1, UBA7, ARHGEF4, HCFC1R1, MAPK8IP3, EVI2A, STEAP3, BCAM, ADIRF, PRAG1, NUMA1, NIPSNAP1, FADS2, SARDH, PTPRU, SLC25A23, NREP, LRP8, NOX5, ASIC1, IGFBP4,
TUBA1A, SORL1, HFE, BACE1, RTL8B, TRIB2, MPI, H1-0, AHNAK2, IGFBP7, ZNF358, HTRA3, PRICKLE1, IQSEC2, SH3BGRL, SMARCC2, GSTM2, DDIT4, TNS3, ST3GAL3, WBP1, ZMYND8, FAM168A, NEURL1B, TK2,
PLPP4, PITPNM3, ZMYM3, DUSP4, CAMK2D, SH3TC2, TBXAS1, TCEA3, PLAAT4, LBH, ALDH7A1, LPAR1, TMEM94, ACTN4, ANK1, TGFB1I1, DMBT1, IDH1, KRT80, CDH11, CLDN2, SREBF1, HLA-DRA, EEFSEC, FAM20C,
SORBS2, HLA-DMA, MXRA8, SORCS2, CA12, BNIP3, FLOT1, INSIG1, COL5A1, KHDRBS3, ABCA2, LTBP1, TACSTD2, SOX4, ARSJ, SCD, UCP2, PLXNB3, IFITM2, MMP24OS, ARTN, MAMDC2, KLC4, HTRA1, COL18A1,
EDIL3, TBL1X, DGLUCY, ARHGDIB, CDON, SCMH1, FBP1, MALL, SPRY1, SDC2, LMBRD1, GALNT10, LGALS12, HSPG2, ELFN2, DPM3, ACSS1, EPHX1, LRP11, GNAO1, ITGB4, VIPR1, FOXA2, ANGPTL2, EVPL,
PPL, TNC, PC, ENO1, CC2D1A, ME3, PRSS23, ADAMTS15, FASN, FZD1, PHYHD1, CAV1, ARNT2, MSRA, BTBD2, NEK6, ALDH6A1, SLCO4A1, CDH4, ARPIN, ETV1, KRT7, TNFSF12, HLA-DPA1, PBX1

Gene list: Gene Profiling Sgi-110-Treated Mda-Mb-231 GSE163468 1
Study: GSE163468
